MW-STK33-4C
Homo sapiens, Enrichr library LINCS L1000 Chem Pert Consensus Sigs

Set type: genes differentially expressed after treatment with a drug or compound
Resource: https://maayanlab.cloud/sigcom-lincs/#/Download

Up-regulated or higher (249):
ACAT2, ACOT7, ACTA2, ADH5, ADSL, AHCY, AK4, AKR7A3, ALG5, AMBP, APOLD1, AREG, ARMCX2, ASPM, ATP1A1, ATP5F1D, ATP6V1D, BCL2, BIRC5, BMI1, BMP6, BOP1, BRCA1, BUB1, CAP1,
CCL20, CCL4, CCNA2, CCNB2, CCND1, CCNF, CCT2, CD200, CD300A, CD40, CD48, CDCA8, CDKN3, CEP55, CFH, CHAC1, CHRDL1, CKS2, CLEC3B, CLU, CNN1, COMMD4, COMMD8, CPE, CRABP1,
CRABP2, CRELD2, CSE1L, CSRP2, CTPS1, CXCL10, CXCL11, CXCL14, CXCL3, CXCL9, CYC1, CYCS, DCAF15, DDX39A, DEF8, DEFB1, DGKZ, DLGAP5, DSCC1, DUSP3, EIF3D, EIF3G, EIF6, ELN, ENPP1,
EPHA3, EPHA4, EREG, ESR1, FAM171A1, FANCA, FHL1, FJX1, FOXM1, FRZB, GAL, GALNT1, GALNT11, GAS6, GATM, GCA, GEM, GFOD1, GGH, GINS2, GLIPR1, GOLT1B, GPR88, GREM1, GTSE1,
GUCY1A1, GUCY1B1, HACL2, HAT1, HERC5, HIGD1A, HLA-C, HLA-E, HLA-F, HNRNPAB, HPRT1, ICA1, ICAM2, IDO1, IFI27, IFI44, IFIT1, IFIT3, IFRD2, IL1B, IMPDH2, INSM1, ISOC2, ISYNA1, ITGA8,
ITGB3BP, ITM2A, KANK1, KCNA5, KHDRBS3, KHK, KIF14, KIF15, KLK11, KLK12, KLK7, KRAS, LAGE3, LIG1, LYN, MAD2L1, MCM4, MCOLN1, MCTP1, MECOM, MMP12, MMP3, MN1, MRPL28, MRPS2,
MRTO4, MYBL1, MYCL, NCAPG, NDC80, NEUROD1, NFIB, NHP2, NOC3L, NOP16, NPY1R, NSG1, NUCKS1, NUDT1, NUP107, NUP93, OLFM1, PAEP, PARM1, PARPBP, PBK, PCK1, PCOLCE2, PDLIM3, PGAM1,
PLCB3, PLN, PLVAP, PODXL, POLD2, PPIF, PPIH, PPP1R13B, PPP2R3C, PRC1, PRPF4, PRR5L, PRR7, PSMB8, PTDSS1, RAD51AP1, RANBP1, RBBP8, RBM3, RCAN2, RCN1, REG3A, REXO5, RFC5, RGS5,
RIDA, RNASEH2A, ROBO1, RPA3, RPIA, RPP30, RPS4Y1, RPS5, RUVBL1, RUVBL2, SCG2, SCG5, SCO2, SDC2, SLC25A14, SLC25A32, SMTN, SNRPD3, SPAG5, SPATS2L, SPC25, SRM, SST, ST3GAL5, STUB1,
SUV39H1, TBC1D16, THBD, THY1, TMEM158, TMEM176A, TMOD1, TNFAIP6, TPBG, TRAPPC2L, TUBB2A, TUBB3, TYRP1, UAP1, UBE2G2, VCAM1, VIM, VRK1, WDR43, XPNPEP1, ZBTB18, ZIC1, ZNF91, ZSCAN18

Down-regulated or lower (248):
SLC1A1, KCNN2, SCARB2, TXNRD1, SFTPB, JUNB, CD14, THBS2, PERP, IRS2, SCNN1A, MT1X, CD99, INSIG1, RGS2, SIRT3, EXPH5, RETREG1, KLHL24, NEDD9, PAM, ALDH1A3, SFTPA2, SLC7A5, OPN3,
SCD, SOX11, SREBF1, MAOA, IDH1, ATP9A, TGFBR2, OSMR, COL4A5, CX3CR1, ARHGAP12, SCPEP1, EFNA1, SEMA4D, C1QA, MKNK1, FXYD3, NXN, SGK1, PDGFRA, MSH6, DHRS3, ITGAM, MYH10, CD55,
TGM2, COL9A3, LAMB1, CACNA1D, APOD, ME1, MARCO, EGFL6, SAT1, CLDN4, TRIB3, MMP11, FYB1, KRT19, CPD, DSP, TPD52L1, TM4SF1, CSF1R, PPL, CDK6, ABHD4, ARHGEF3, KRT7, MAGEA3,
CTSH, CDK2AP2, CAST, LPIN1, PRDX1, MME, MMP2, LUM, PTGES, DKK1, RGCC, KRT15, ITGA6, HMG20B, DDIT4, TNFRSF21, SPRED2, UBE2G1, ZNF117, NRCAM, DNAJB9, FA2H, MEX3D, MSMB, ITGB2,
HPGD, NUPR1, ABLIM1, IER2, BAG3, SOAT1, SLCO2B1, SERINC5, G6PD, QPCT, CYBC1, F13A1, SECISBP2L, DCN, S100A11, GNAS, ABCC3, NLRP2, HMGCS1, PGGHG, HBP1, LPAR6, PLA2G2A, ECM1, MAGEA6,
SCEL, CEBPB, CLTC, ACACA, AEBP1, GSTA4, PDGFC, LGALS8, NOTCH1, ZFP36L1, CEMIP, KRT17, RIN2, ALOX5AP, LEF1, CLEC2B, ARHGAP45, COLEC12, HMOX1, AQP3, FGG, TPP1, SLC2A1, RHOF, GULP1,
SVIL, PARP4, MTUS1, CSGALNACT1, S100P, RNF130, CCDC88A, SPINT2, PMP22, HERPUD1, LIMCH1, RASSF2, CLDND1, DUSP5, PLAAT3, REXO2, GCNT3, NFATC3, PGD, ACSL1, KRT18, ALDH3A2, CHIC2, TMEM100, CDKN1C,
MUC5B, TNNC1, LRP10, SLC7A11, NEK7, TCAF1, PMP2, NKX3-1, PCSK5, CNPY3, FN1, VCAN, CUX1, SYT17, C1RL, LMO4, MCL1, S100A10, GCLM, CAMK2N1, PSAP, MTMR11, FOXO1, TBX3, PRAME,
CD47, ALDH3A1, C3, SHTN1, MOXD1, COL5A2, TACSTD2, AVPI1, MLLT11, GPRC5A, NRP1, SQSTM1, PRKCA, DNAJB2, CHP1, TGIF1, ABHD2, NDRG1, GABARAPL1, FOXO4, PLPP2, SLPI, MKNK2, HOPX, GADD45B,
LRRC8D, CD163, FBN2, LHPP, LPXN, MAGEA12, HTATIP2, HSPA1A, ADAM10, KLF5, ACSL3, ALDH1A1, RALGDS, APPL2, IGF2BP3, STX1A, KRT6A, DNAJA3, FABP7, GLRX, SLC2A3, MBOAT7, ABCG1
